# CPC007 A549 6H-BRD-K71835137-10.0

Organism: Homo sapiens
Source: Enrichr library LINCS L1000 Chem Pert
Set type: genes differentially expressed after treatment with a drug or compound
Resource: https://clue.io/

Up-regulated or higher (51):
- DRD1 (dopamine receptor D1)
- ITCH (itchy E3 ubiquitin protein ligase)
- EIF1AX (eukaryotic translation initiation factor 1A X-linked)
- H4C4 (H4 clustered histone 4)
- HLA-DRA (major histocompatibility complex, class II, DR alpha)
- SRCAP (Snf2 related CREBBP activator protein)
- BMP8A (bone morphogenetic protein 8a)
- CASKIN2 (CASK interacting protein 2)
- PIN1P1 (peptidylprolyl cis/trans isomerase, NIMA-interacting 1 pseudogene 1)
- AP1S1 (adaptor related protein complex 1 subunit sigma 1)
- ASMT (acetylserotonin O-methyltransferase)
- GINS1 (GINS complex subunit 1)
- CAPN9 (calpain 9)
- NRF1 (nuclear respiratory factor 1)
- DKFZP434A062 (uncharacterized LOC26102)
- KDM3A (lysine demethylase 3A)
- DHRS12 (dehydrogenase/reductase 12)
- KIAA0753 (KIAA0753)
- CEP76 (centrosomal protein 76)
- ATF2 (activating transcription factor 2)
- CDK16 (cyclin dependent kinase 16)
- ATP6AP2 (ATPase H+ transporting accessory protein 2)
- NOS3 (nitric oxide synthase 3)
- GUCY1B1 (guanylate cyclase 1 soluble subunit beta 1)
- CCHCR1 (coiled-coil alpha-helical rod protein 1)
- KLHL26 (kelch like family member 26)
- HEMK1 (HemK methyltransferase 1, mitochondrial release factors N(5)-glutamine)
- GPRASP3 (G protein-coupled receptor associated sorting protein family member 3)
- CLDN18 (claudin 18)
- CBLB (Cbl proto-oncogene B)
- ADH5 (alcohol dehydrogenase 5 (class III), chi polypeptide)
- AP3S2 (adaptor related protein complex 3 subunit sigma 2)
- GPI (glucose-6-phosphate isomerase)
- HOXC5 (homeobox C5)
- FAM120A (family with sequence similarity 120 member A)
- TAF6 (TATA-box binding protein associated factor 6)
- RMC1 (regulator of MON1-CCZ1)
- BAIAP3 (BAI1 associated protein 3)
- DVL2 (dishevelled segment polarity protein 2)
- CCNC (cyclin C)
- CBFA2T2 (CBFA2/RUNX1 partner transcriptional co-repressor 2)
- GABRA4 (gamma-aminobutyric acid type A receptor subunit alpha4)
- ZNF91 (zinc finger protein 91)
- ANXA2P2 (annexin A2 pseudogene 2)
- ATP6V0A1 (ATPase H+ transporting V0 subunit a1)
- AURKA (aurora kinase A)
- CDY1 (chromodomain Y-linked 1)
- RNMT (RNA guanine-7 methyltransferase)
- CPD (carboxypeptidase D)
- NPAS2 (neuronal PAS domain protein 2)
- ATP6V1D (ATPase H+ transporting V1 subunit D)

Down-regulated or lower (46):
ABCC6, ABCC8, ADGRL4, AMDHD2, ARMC9, ATP5MJ, ATP6V0E2, BZW1, CASP6, CDC14B, COL2A1, CTDP1, CTDSP1, DCUN1D4, DTL, EGR1, ENPP1, ESR1, FBXO7, FHL1, GGCX, GOLGB1, GPAA1, GTF2E2, HADH,
HADHA, HAVCR1, HAX1, HBB, IL17RC, INVS, KAT8, KCNK5, KRTAP9-9, KSR1, LDAH, LILRB3, MAMLD1, NUDT21, PLEKHH3, PTK2B, RNF34, SOX11, TADA3, TMEM230, XBP1
